Organism: Homo sapiens
Source: Harmonizome dataset LINCS L1000 CMAP Signatures of Differentially Expressed Genes for Small Molecules
Set type: small molecule perturbation
Association: gene-small molecule associations by differential expression of gene following small molecule perturbation
Measurement: gene expression by L1000 assay

Increased expression (59):
- 1060P11.3
- ADAM10 (ADAM metallopeptidase domain 10)
- AKR1C1 (aldo-keto reductase family 1 member C1)
- AKR1C2 (aldo-keto reductase family 1 member C2)
- ALB (albumin)
- APP (amyloid beta precursor protein)
- ATF3 (activating transcription factor 3)
- BAG3 (BAG cochaperone 3)
- CCNA1 (cyclin A1)
- CD200 (CD200 molecule)
- CD40 (CD40 molecule)
- CYP1B1 (cytochrome P450 family 1 subfamily B member 1)
- DDIT3 (DNA damage inducible transcript 3)
- DDIT4 (DNA damage inducible transcript 4)
- EIF5 (eukaryotic translation initiation factor 5)
- ELOVL5 (ELOVL fatty acid elongase 5)
- EXT1 (exostosin glycosyltransferase 1)
- FBXO21 (F-box protein 21)
- GADD45A (growth arrest and DNA damage inducible alpha)
- GALNT3 (polypeptide N-acetylgalactosaminyltransferase 3)
- GULP1 (GULP PTB domain containing engulfment adaptor 1)
- HBB (hemoglobin subunit beta)
- HLA-DQA1 (major histocompatibility complex, class II, DQ alpha 1)
- HLA-DQB1 (major histocompatibility complex, class II, DQ beta 1)
- HSPA1A (heat shock protein family A (Hsp70) member 1A)
- HSPA2 (heat shock protein family A (Hsp70) member 2)
- HSPA6 (heat shock protein family A (Hsp70) member 6)
- HSPB8 (heat shock protein family B (small) member 8)
- IDI1 (isopentenyl-diphosphate delta isomerase 1)
- IFI16 (interferon gamma inducible protein 16)
- INSIG1 (insulin induced gene 1)
- L1CAM (L1 cell adhesion molecule)
- LCN2 (lipocalin 2)
- LOC100505650
- MICU2 (mitochondrial calcium uptake 2)
- MLLT11 (MLLT11 transcription factor 7 cofactor)
- MMP7 (matrix metallopeptidase 7)
- MSMO1 (methylsterol monooxygenase 1)
- NNMT (nicotinamide N-methyltransferase)
- OLFM4 (olfactomedin 4)
- PDZK1IP1 (PDZK1 interacting protein 1)
- PLAC8 (placenta associated 8)
- PROM1 (prominin 1)
- PXDN (peroxidasin)
- RDH11 (retinol dehydrogenase 11)
- RFNG (RFNG O-fucosylpeptide 3-beta-N-acetylglucosaminyltransferase)
- RND3 (Rho family GTPase 3)
- S100A8 (S100 calcium binding protein A8)
- SCD (stearoyl-CoA desaturase)
- SCPEP1 (serine carboxypeptidase 1)
- SLC7A11 (solute carrier family 7 member 11)
- STAM (signal transducing adaptor molecule)
- TLK2 (tousled like kinase 2)
- TRIB2 (tribbles pseudokinase 2)
- TRIB3 (tribbles pseudokinase 3)
- TUSC3 (tumor suppressor candidate 3)
- VTCN1 (V-set domain containing T cell activation inhibitor 1)
- ZCCHC8 (zinc finger CCHC-type containing 8)
- ZW10 (zw10 kinetochore protein)

Decreased expression (44):
ABHD2, AKAP12, AQP3, AREG, B3GNT1, BSG, CAST, CCND2, CD59, CFD, CRIP1, CRK, CXCR4, DHFR, DMD, FCGBP, FKBP2, GPM6A, KRT20, MAGEA3, MFAP5, MGP, MT1H, MT1HL1, MT1X,
MT2A, NFIB, PBX3, PCNA, PEBP1, PLSCR3, PSMD2, PTPRN2, RARRES1, RBPMS, RPL37A, SDC4, SEPTIN8, SLC35F2, TSPAN4, TUBB6, TYMS, UBE2S, VAT1

Set: BRD-K88510285_B675700.cdx_SW480_6.0_h_0.04_um
